# ZNF646

Organism: Homo sapiens
Source: Enrichr library LINCS L1000 CRISPR KO Consensus Sigs
Set type: genes differentially expressed after knockdown, knockout, mutation or overexpression of the named gene
Resource: https://maayanlab.cloud/sigcom-lincs/#/Download

Up-regulated or higher (243):
KHK, GABBR1, CCNB2, NELL2, FOXM1, GZMB, PKM, ALDH2, EPHB2, PRDX2, MGAM, SUN2, PLN, HDHD5, GNG10, RPS6KC1, LGALS2, IDH2, RACGAP1, TOP2A, NEK2, GZMA, CDKN3, TM7SF2, NPY,
IL2RB, PSIP1, RNF130, BCAS3, KCND3, RNF144A, MYCL, TBC1D16, CDK8, LMO4, FADS2, TATDN2, ASNS, JCHAIN, DEGS1, LBR, REG1A, HMGB2, CENPU, APMAP, RNASE6, SLC2A4RG, FAM3C, AGPAT5, TMEM38B,
AGR2, PACSIN2, SLC6A8, KANK2, EIF3B, RRM2, SETMAR, TPSB2, TGFB1, RANBP1, UBP1, CXCL9, PRKACB, USP48, AKR7A2, MXRA7, PRUNE2, REG1B, ACTL6A, GOLM1, MMP9, EREG, ZDHHC4, G6PD, CXCL12,
PCGF2, HIRA, IMPA2, AR, DVL1, TMEM106B, CLEC10A, APPL1, CTSH, CDC20, RHOB, NKG7, FGL2, KIF1B, PTK2, MIOS, NUSAP1, PKIG, CDC42EP3, EPHA4, KLHDC3, CPVL, TRMT5, PDLIM3, KIF20A,
SMTN, THAP7, RNF167, TFF1, LSM5, DSE, UBE2S, P2RY14, PLOD2, CCNB1IP1, CKB, HNMT, COL4A5, CHN2, CCL19, PLA2G2A, ACO1, ATP8A1, RPS5, GINS1, CXCL13, TPSAB1, ABHD17A, IRF8, DBF4,
CITED2, CPA3, ATP10D, ZBTB18, TMX1, GALNT11, RAD23B, PSMD3, AKR7A3, BTBD2, HMGN4, FCER2, REG3A, SNX10, ECHDC2, PRC1, ADAMDEC1, HMGN2, CERK, MICU2, LSM2, ATP13A3, PCP4, TRIB2, GRWD1,
SLC3A1, RPA1, ANGEL2, TIMM9, PRUNE1, TMEM158, BANK1, DEFA6, SGMS1, PSRC1, LTBP3, PBX1, PLA2G7, DEFA5, BIRC5, NELFB, SEC23A, KLHL23, SLC25A1, DNASE1L3, POLR1D, SLC4A1, NBL1, GNA11, MCM6,
PAGE4, ARID1A, TOM1L1, ODC1, RERE, SLC5A6, GATM, MCUB, TMEM106C, MRPL12, DLGAP5, RXRA, ZNF146, VCAM1, DHRS11, TRIM28, FBXW2, SLC37A4, P4HB, PDLIM7, CLEC4A, OLFM4, ANP32E, RASGRP1, FASN,
IDO1, CHST2, DEK, POLG2, AMD1, PPP3CB, NOL11, NEO1, LPCAT1, LTF, NMU, ZDHHC6, NQO2, EPHX2, CXCL11, PRKCB, CCNA2, SRC, MAD2L1, CLGN, DES, ENO2, ALAS2, SMAD1, TBL1X,
PPA2, CST7, CCDC47, CST3, CD2, DCXR, AHSP, ENPP2, NUCB1, GZMK, ACTN1, AKAP7, ALDH1A2, NDUFA5, HBD, FLNA, GPR18, GRAMD4

Down-regulated or lower (249):
KLF5, RPS27L, MBD2, NOLC1, IFI44, SPINK1, S100A2, PELI1, RAB11FIP1, SLC7A11, ABLIM1, ALDH3B1, EMP1, MAGEA1, HSD17B2, NRIP3, NUDT9, LYPD1, HSPH1, DOCK9, CDH2, CD59, IFIT3, ZMAT3, TAC1,
CEACAM5, FOXG1, SYNGR3, SPRR2B, GAPDH, IL1R1, ATP6V0E1, ZNF365, SCGB2A2, FN1, PTX3, SLC12A2, FABP5, DUSP11, SPRR3, EGFL6, INHBA, TACSTD2, CRIP1, F2RL1, LIMS1, PLAUR, THBS2, EDN3, CXADR,
RBMS1, DEFB1, OPHN1, EYA2, SPRR1A, MAGEA3, PLLP, SERPINB5, IFIT1, CASP2, ELF3, MVP, KRT5, IER5, SPRR1B, MX2, OXTR, OSTF1, IGF1R, FGG, AREG, EIF2S3, LAMA2, PMAIP1, TF,
MFAP5, GPX2, ABHD4, ATF3, EFNA1, EIF3A, PLPP2, AQP3, MAP1LC3B, KRT14, OPRPN, KLF6, CLTB, SEC14L1, RGS4, SERPINA5, IFI6, KRT15, SGK1, EIF5A, SLC2A3, TWIST1, PIEZO2, PHLDA1, NEDD9,
MT1X, SAT1, UCHL1, DSG3, BTG3, TSPAN8, ECM1, GLOD4, DOK5, ALDH1A1, HMOX1, GNAS, ADIRF, LPL, MT1G, IFI27, IL1RN, DDX21, CASP10, PAPSS2, MX1, PRRG1, SGCE, PSCA, TM4SF1,
CXCL8, LRP4, LAMA3, PERP, AGPS, CYP4B1, EMP2, CCN2, GABRP, BMP7, EGR1, HSP90AA1, VPS4B, HSPA6, PI3, TNFSF10, KRT23, CFI, RRAD, UBE2B, KRT17, RGCC, TCTN2, AKR1C2, LRRFIP1,
TMEM45A, IFI16, L1CAM, OAS1, CLIC5, SP100, GPRC5A, AKR1C1, ATP6V1H, RUNX1, MT1HL1, DLK1, KRT6A, MECOM, CEACAM7, COQ10B, TMBIM1, ANXA1, EDN1, PABPC3, COL10A1, LAMC2, MUC16, MT1H, ADAM17,
SCD5, KRT6B, CAST, FHL2, CDKN1A, NEBL, PXDN, ADAM10, TMPRSS4, C3, FOLR1, DHRS2, IL1R2, TFG, GADD45A, MGLL, OAS2, S100A10, ANO1, TNNC1, KLK5, BHLHE41, TRIM16, HEY1, MMP10,
S100A11, FDX1, UGT2B28, UBE2L6, MYO1B, KRT13, MME, MRPL18, FNDC3B, LAMB3, S100A7, LTBP2, SLPI, CRK, TRIM22, DSP, NFKBIA, TXN, IL1B, SNX11, EIF5, HEATR1, DNAJB1, SCGB1A1, CD55,
SYBU, ISG15, MAL, MAGEA6, SCGB2A1, TRIM29, HSPA1A, ELF1, ADM, FABP4, LGALS3BP, ISG20, KRT7, MT2A, SWAP70, KLK10, MYO6, BCAT1, MSLN, SRPX2, DKK1, MCL1, RBP4, SAMD9
